Organism: Homo sapiens
Source: Enrichr library LINCS L1000 Chem Pert
Set type: genes differentially expressed after treatment with a drug or compound
Resource: https://clue.io/

Up-regulated or higher (157):
C11orf71, NCR3, APBB2, CD3E, FBXL14, VCAM1, ISOC1, NOTCH1, THAP12, PSG3, ALDH7A1, CD93, NR2E3, ARID1A, CA4, PVR, C1QA, CMPK1, ACAA2, PLS1, DRD1, TAF7L, NREP, ALDH9A1, ATF5,
FOXC2, ZNF586, ABR, APAF1, CA12, CA5BP1, ADD3, NRXN3, EMG1, IFNGR1, HDAC6, AKAP13, APOA1, RETREG2, AMZ2, CDKN2A, MEIS3P1, MELK, ANK1, PPFIA1, LAMA3, PRCP, MXI1, RFC5, ETV2,
MAP2K2, DR1, GRK6, IDH3B, AVEN, ATXN2L, NRG1, EDNRA, IKBKB, GINS2, CD1B, RASA1, ATP6V0A1, MTMR7, TGM2, EXOG, NFIB, DHX38, MSX1, CRISP1, CD33, EPS8L1, ARHGAP22, C1QB, ANGPTL2,
TMEM97, LEPR, AQP4, BABAM2, MIA2, COL1A1, IGHM, CAMKK2, PTPRB, ARHGAP28, HSPH1, NPY, STUM, CEP68, NBR1, MPIG6B, FGFR1, CHRDL1, AURKB, DNAH3, CORO1A, KIF18A, CLEC1B, CSGALNACT2, DST,
KCNQ1, VWA7, KLHL35, DICER1, EDEM3, H4C4, ANGEL2, CRH, CAPN9, HSPA1L, NAXD, APOE, CCND1, PTK2B, AHCYL2, ETV5, SKIC2, GNAQ, DPT, CCKBR, PAGR1, CCDC144A, GOLGA1, ALDOA, GABBR1,
CD8B, ADCK2, CCR1, CYP2E1, CLCN7, AKR1C2, CHMP4A, ANKRA2, CALCRL, ERBB3, MTERF3, NUP188, C6orf62, RENBP, KAZN, MAP3K4, CCNA1, KIR3DL1, GINS3, ENSA, OGFRL1, SPIDR, NABP2, DHRS12, CACNA1D,
AP1S1, IL22RA1, C2CD2L, FBXL12, PVALB, COCH, GTF2E2

Down-regulated or lower (82):
AASDHPPT, ACSBG1, ACVR1, ALX3, AMACR, AP1M2, ARHGAP25, ARHGAP32, ARHGAP44, ARID4B, ARL3, ASGR1, ATG9A, BHLHE40, BMP7, C2CD2, CADM4, CALML3, CASP3, CBS, CCHCR1, CDK5RAP3, CDKN1C, CENPM, CHRNA5,
CISD1, CLDN7, CLTC, CREB3L1, CROCC, CSPG5, DAXX, DDX3X, DMAC2L, DNAJC4, DNM2, EHBP1, EPHB1, EPO, ESR2, EXOSC4, FERMT2, FOXF1, FOXG1, FXYD7, GAPDH, GBX1, GNPDA1, GRIN1, GTPBP4,
H2AC8, H3C8, HFE, HLA-DMA, HS6ST1, JMJD6, KRT4, LPGAT1, LYRM1, MAPKAPK2, METRN, NALF2, NIPSNAP2, NOSIP, NRAS, NUP133, NUP214, NUS1P3, NUSAP1, OXA1L, PCM1, RECK, RFX5, RLBP1, RUVBL1,
SATB1, SH3BP5, TCERG1, TFDP1, TMCO1, TSPAN4, UBE3C

Gene list: CPC012 PC3 6H-BRD-K68202742 (trichostatin a)-10.0
